Organism: Homo sapiens
Source: ChEA3 benchmark signatures
Content: genes that go down after a single transcription factor is knocked out, knocked down or overexpressed (GEO study)

Genes (309):
ABLIM3, ABTB2, ACSL4, ADGRE1, ADGRG1, ADRB2, ALDH1A3, ALDH1B1, ALOX5AP, ANGPTL4, ANPEP, ANXA3, ANXA8, ARHGAP10, ARHGEF18, ARID5B, ARL14, ATF3, ATP13A2, AUTS2, BAMBI, BCAR3, BCL2A1, BDH2, BDKRB2,
BDNF, BEAN1, BIRC3, BMP1, BST1, C1QTNF1, CADM1, CAPG, CAPRIN2, CCL2, CCN1, CCN2, CCNE1, CCNE2, CD59, CDCP1, CEACAM6, CGB5, CHFR, CHST11, CLDN1, CLDN4, CLIC3, CNN2, CNN3,
CNNM1, COL4A1, COL4A2, COL4A5, COL4A6, COL5A1, COL6A2, COL7A1, CORO2B, CPEB1, CRISPLD2, CRLF1, CSRP1, CTPS1, CTSS, CXCL2, CXCL8, CYTH1, DAPK3, DCLK1, DOCK2, DUSP1, DUSP5, DUSP7, DUSP8,
EEF1A2, EEF2KMT, EFNB2, EGR1, EGR2, EGR3, ENAH, EOGT, EPCAM, EPHA5, EPHB2, EPPK1, EREG, F3, FA2H, FAM110B, FAM86B1, FERMT2, FGFBP1, FHL2, FJX1, FNDC3B, FOS, FOSB, FOSL1,
FOXD1, FSTL3, FUCA1, G0S2, GADD45A, GALE, GALNT1, GATA6, GBP1, GCH1, GFPT2, GHSR, GJC1, GLIPR1, GLRB, GPNMB, GREM1, GSDME, GSN, HBEGF, HMGA2, HMGCS1, HOMER1, HPGD, HSPB8,
HTRA1, IER2, IER3, IGSF3, IL15RA, IL32, INSIG1, ITGA5, ITGAV, JCAD, JUN, KBTBD11, KCNE5, KCTD12, KLF11, KLF13, KLF2, KLF4, KLF6, KLRC1, KRT16, KRT19, KRT34, L1CAM, LAMB3,
LAMC2, LGALS3, LHB, LIMA1, LMO2, LSR, MAFF, MAGED4B, MAMLD1, MANSC1, MB, MC5R, MDFI, MEIS3P1, METTL16, MICAL2, MIR22HG, MMP28, MMP7, MN1, MSMO1, MYBL1, MYC, MYH9, MYL5,
MYO5C, NAP1L3, NBEA, NCF2, NEDD4, NFE2L3, NFKBIE, NGF, NUAK1, OLFML2A, OLFML3, OPTN, OSTM1, OXTR, P2RY2, P4HA1, P4HA2, PALM2AKAP2, PANX1, PARP12, PCDHA1, PCDHGB6, PDGFC, PDLIM7, PDZK1,
PGAP4, PHLDA2, PICALM, PISD, PLA2G15, PLAU, PLEK2, PLOD2, PMAIP1, PMEPA1, PNP, PODXL, POGK, PPP1R13L, PPP1R15A, PPRC1, PRSS2, PRSS3, PRSS3P2, PTHLH, PTK6, PTPRE, PTPRK, PUM3, PXDC1,
PYCARD, QPCT, RAB11FIP1, RASGRP1, RBM17, RELB, RHBDF1, RHBDF2, RHOB, ROR1, RRAD, RRAGD, RRP15, RRS1, S100A2, S100A3, SCG5, SDC4, SEMA3C, SERPINE1, SFN, SGCD, SGK1, SH2B3, SHB,
SLC16A4, SLC22A1, SLC25A32, SLC2A6, SNAI2, SORL1, SOWAHC, SOX9, SPARC, SPINT2, SPRY2, STC2, STOML1, STX4, SUPT3H, SYNC, SYT1, TASP1, TCEA2, TCHH, TFF1, TGFB1I1, TGFBR1, THBD, THBS1,
TIMP4, TIPARP, TLCD3A, TMEM132A, TMEM158, TNC, TNFAIP6, TNFAIP8, TNFRSF12A, TNFRSF21, TNFRSF9, TNIP1, TOX3, TP53I3, TRAF3, TRIB1, TRIB3, TTF2, TUBA1A, TUFT1, TULP4, TWIST1, UGCG, ULBP2, USP36,
VAMP8, WLS, ZFP36, ZNF223, ZNF239, ZNF268, ZNF365, ZNF512B, ZYX

Experiment: STAT3 KD HUMAN GSE42979 CREEDSID GENE 2148 DOWN
